Set: troglitazone-1070
Species: Homo sapiens
Database: Harmonizome dataset CMAP Signatures of Differentially Expressed Genes for Small Molecules
Set type: small molecule perturbation
Association: gene-small molecule associations by differential expression of gene following small molecule perturbation
Measurement: gene expression by microarray

Increased expression (98):
CHAC1, AAMDC, H2BC10, MZF1, ZNF134, H2AC8, H2AC14, HLA-J, SPG21, TXNRD2, SOX9, CLSPN, RANBP3, PRKAR1B, RNF126, MTNAP1, TMEM161A, DDIT3, SPN, CSRP2, ZNF250, SAT1, TBC1D17, DUSP1, FOXD1,
USP12, PTPRA, SPSB1, MDM2, TPGS2, INO80B, TNFRSF10B, ZNF580, ATF2, ABCC4, ARRB1, MRPS12, VAMP4, WHR1, DCAF7, MR1, ZBED1, CREM, RCAN1, IER2, HOXA5, EGR1, MAP4K5, INSIG1, TSPAN3,
VGF, H3C2, TDRD3, MAP3K12, DUSP4, MYL5, FAM53B, BRAF, FGFR2, USF2, GUSBP3, LDLR, ANKHD1, FKBP8, HMGCS1, SDF2L1, MUM1, H2BC9, SORBS3, EPB41L5, GGA1, PHF21A, CYP20A1, FYN, BPHL,
ANK3, MT1F, MANF, JUN, FAM174B, CASP6, FARS2, PRR14L, CYP1A1, P3H4, PI4KB, HERPUD1, CELSR3, ARMCX1, RAB27A, LRRC14, PHLDA1, FA2H, H1-2, CCNG2, ATF3, TCAF1, HSD17B7

Decreased expression (98):
ABCA3 ADGRL2 AFG3L2 AGO1 ARHGAP5 ASPHD1 ASPSCR1 BACE1 BMAL2 BRINP3 C10orf88 C1orf115 C2CD2 CCNJ CCNT1 CDK8 CEP85 CHKB CLASRP COLGALT1 CPTP CRIPT DAAM1 DBR1 DDAH1
DDX31 DELE1 DIP2A DNA2 E2F8 EGLN1 EIF1B ERBIN FBXL4 FOXJ2 GALT IFT56 INF2 INSIG2 ITGA6 JADE1 JADE3 KAT2A KIF20B KLHL21 KLHL26 LRCH3 LRP3 LRP5 MAD2L1BP
MB MBOAT2 MCM9 MINDY3 MOCS3 MTERF1 MTHFS NAA16 NACC2 NAP1L2 NEIL3 NEO1 NHLRC2 NIP7 NPY1R NSMF OGFRL1 PAXBP1 PHACTR4 POLR1G PYGB RABGGTA RAD51AP1 RANBP17 RESF1
RHOC RINT1 RLF RNF38 ROBO1 S100A6 SLC27A6 SNIP1 TEDC2 TGS1 TMEM168 TMEM38B TOR3A TRAF5 TULP4 USP5 VPS37C WDR44 XPNPEP3 ZMAT3 ZNF273 ZNF85 ZNHIT2
